# haloperidol 3559 mouse GSE6467 sample 2466

Organism: Mus musculus
Source: Enrichr library Drug Perturbations from GEO
Set type: genes differentially expressed after treatment with a drug or compound
Resource: http://www.ncbi.nlm.nih.gov/geo/

Up-regulated or higher (260):
Zfp764 Sytl1 Mb GM3601 Xylb Per2 Rbfox2 H2ac23 Rsph6a Lsg1 Zbtb17 Cux2 Tcap Atf5 Fam184b Sav1 Arhgdig Nipal2 Olfml2b Plxna3 Zfp36l1 Nhsl1 Mrps30 Vasn Prmt5
Entrep3 Plppr2 Fhdc1 Aph1a Myl1 Extl1 Gpr108 Nploc4 Btg1 Pcdh8 Bcl9 Nherf1 Postn Kcna5 Jund Gjb6 Tnnc2 Gm3150 Apeh Hsd3b3 Zfp385a Dcpp3 Mgat2 Hk2 Zfp26
Nfyc Prkag2 Nfe2l2 Tbc1d10a Sf3a2 Mbd6 Cxcl17 Dcpp2 Krit1 Xpo5 2810043O03Rik Lum Egr4 Numbl Cdhr1 Zfp326 Acta1 Pnpla7 Atp13a2 St3gal4 Ovgp1 Fam181b Syt6 Ifrd2 Clstn2
Mink1 Poldip3 Faap24 Carns1 Pfn1 Aqp1 Gm8203 Tub Mark2 Ehd4 Shf Dbn1 Col1a2 Ryr1 Gpatch2 Wfdc18 Gm5805 Fxr2 Tubb2a-ps2 Cyth3 Klf5 Ankrd13a Inava Map7 Usp27x
Tubb2b Adprs Pcbp3 Ripor1 Arhgap23 Bach2 Ccl21a Idnk B3GNT1 Tgif2 Itpk1 Btbd3 Rin1 Lancl1 Plxdc1 LOC100504128 C030018P15Rik Hspb1 Mrps26 Mcl1 Psd Avp Efemp2 Rnu7 Ube2d1
Hacd1 Cdk5rap1 Pon1 Tstd2 Rita1 Fam43a Macrod1 Itprid2 1700123O20Rik Galns Mical2 Epop Nr4a1 Zmiz2 Dguok Oplah Cry2 Igkv6-23 Cyp2g1 Cdca4 Pknox1 Cbr2 Myh2 Cnnm1 Pcolce2
GM6453 Sbk1 Sgpl1 Rbm15 Dbp Lce1d Maz Serpinf1 Sall2 Id1 Adgre1 Cyp2a5 Nup93 Zdhhc8 Gpx6 Islr Syt17 H2ac25 Hspa1b Cyp2f2 Stom Midn Sptbn4 Mettl1 3930401B19Rik
Ralb Samd4b Mtmr4 Phc1 Col1a1 Gsap Klra18 Cyp1a2 Fam131b Plxnd1 Kcna6 Ppp4r3a Hnrnpd Tom1 Sec24b Drd2 Phf8 Ifitm2 Nrp2 Ighg1 Shank3 Ccdc9 Mknk2 Plaat1 Pcp4l1
Zmym1 Penk Slc4a2 Ksr1 Ptpa Mapk8ip1 Cdh8 Dtx3 Gng13 Ylpm1 Egr1 Dtx1 Bhlhe40 Pprc1 P4ha2 Ints11 S100a8 Swsap1 Hsd11b1 GM19974 Spen Tnpo2 Kcna2 Eif4a1 Tmcc3
Dcakd Omp Etv5 Apln Fosb Hba-a2 Ski Mrtfa Drc4 Haus4 Per1 Ugt2a2 Dusp14 Tmem161a Mafk Drap1 Ly6c1 Srrm3 Brd1 Ckm Igkv8-30 Dnal4 Naa40 Pold2 Sgsm3
Syt13 Ccdc191 Tmppe Hspa1a Axl Chtf8 S100a9 Cdca7l Uckl1 4833441D16Rik

Down-regulated or lower (340):
Zfp930 Sppl2a Thnsl1 Ca7 Taf4 Zfand2b Psmd10 Gjc3 Exosc4 Sobp Chac2 Wdr87 Efcab14 Gsk3b Bcl11b Alg1 Mrpl27 Tmem129 Lix1 Ptprt Srsf11 Gatad2b Bmpr2 Snx30 Pde4b
Gipc1 Lrrc8a Gpc4 Gria4 Nucb1 R3hcc1 Cask Ret Ssr1 Anapc4 Btg2 Tipin Snrpn Smpdl3a Slc6a20a Pdcd7 Cxcl12 Plpp7 Smim11 Epdr1 Mtif2 Bbs2 Cd34 Zdhhc4 Gap43
Lrp4 Hspa4 Eml6 Tgds Coch Ddx20 Snrpc Slc25a42 Slc8a2 Eef1a2 Nop58 Tada1 Skp1 Tmem106c Kars1 Atxn7l1 Uimc1 Tcea1 Zbtb35 Tdrd7 Kif5a Sat1 Cav1 Ppp1r14a Mix23
Ccdc91 Tspyl1 Srsf5 Arrb2 Slc38a3 Cd83 Tenm4 Agpat1 Pigyl Ccdc82 Slf1 Atp6v0a1 Rtl8a Fzd3 Kank2 Chic1 Plcb4 Gtpbp6 Bbs9 Tdrd3 Ubr1 Gabra3 Scube1 Dpysl2 Nlgn1
Vps4b Rgs20 H2-L Malat1 Smc1a Spag7 Gad2 Trpc5 Amacr Hsd17b12 Tfdp1 Stard4 Map3k5 Rps4l Washc4 Sdc4 LOC100505087 Inpp1 Bptf Rnase4 Mrpl14 Med12 Zfp426 Isg15 Grin2a
Hps3 Lrpprc Scand1 Ttc8 Rnh1 Ddhd2 Cnpy3 B2m Tab3 Map1b Adcy8 H2bc13 Bbln Ccpg1 Slc30a9 Aqp4 Cap1 Cd74 Cln5 Zfp445 Slc25a10 Clk4 Mpst Lcorl Gh
Manba Rab5c Rnf6 Irgm2 Syne1 Zfp617 Ppdpf Adgrl4 Crot Spr Kcna4 Golga4 Mrpl55 Fahd1 Xkr6 Tmem101 LOC100047957 Pcnx3 Rcan2 Speer4f1 Glod4 Atox1 Zfp868 Fancm Scn1a
Gnpda2 BC002059 Pou3f3 Braf Exoc1 Bmyc Neat1 Pakap Slc17a6 Max Tmem68 Tpgs1 Twf1 Ttyh2 Wsb1 Pcca Lsm4 Pex5l Scly Tmem35b Ccdc71 Rad1 Acaca Parp12 Zc3hc1
Snrpb Atp13a1 Lrfn1 Lamtor4 Pkia Ccnl1 Klhl24 Zfp146 Fam193b Lrrc49 Spcs3 Me2 Impact G6pc3 Tmem242 Hsf4 Lims1 St13 Alg14 Nipsnap2 Pex3 Prkcsh Lpcat1 Agl Ankfy1
Emcn Vrk3 Eif2s3y Sst Gphr Pdzd11 Zfp810 Rbp1 Plcb1 Slc35f5 Chka Mea1 Slc15a2 Smpd2 2610524H06Rik Adcy6 Cplx2 Otub1 Srp54a Pds5a H4c3 Ago2 Ltap1 Terf2 Ryk
Bmal1 Eif3a Fundc1 Dlg4 Rgs8 Lmo4 Ncs1 Igtp Gria3 Rgl2 Ccsap Acsl4 Ggact Kdm5a Gpr88 Ccnt1 Lias Trps1 Maneal Kcnh7 Gpr12 Lrp6 Ncoa4-ps Hemk1 Ccdc6
Ifit2 Hccs Tgs1 Gm14326 Syt12 Rian Tgtp1 Kri1 Slc1a2 Mbd3 Aldh1a1 Camk2a Reep1 Aifm1 Pmvk Nup107 Fbln5 Echdc1 H2-T23 Ifit3 Ap2b1 Mrps12 Asb3 AI413582 Chchd2l2
Pde1a H2-Q7 Tmem175 Dync1li1 Amy1 Bcl7b Cntnap4 Nup85 Zfp65 Acot1 Cpne3 Tmem250 Msh6 Hsd17b7 Cbl Prrc2a Bcan Prelid3b Fabp7 Osgin2 Rpap3 Tssc4 Rabggtb Acad11 Aip
Ufsp2 Rbm43 Dusp3 Gnb1 Adgra3 Lncpint Csnk1e Trappc13 Myef2 Glg1 Orc5 Cox18 Cnih2 Erdr1x Prcc

Study: GSE6467
